# CCDC85C

Organism: Homo sapiens
Source: Harmonizome dataset CM4AI KOLF21J CRISPRi Gene Perturbation Atlas
Set type: gene perturbation
Association: gene-gene perturbation associations by differential expression of gene A following perturbation of gene B
Measurement: gene expression by RNA-seq

coiled-coil domain containing 85C.  (NCBI Entrez Gene Database, 317762)

Increased expression (204):
DNAAF1, PRR29, MYL7, SPACA7, IMPG1, C1QA, PRDM7, LBX2, NAA11, CSAG3, RFX6, S100A9, ADAT3, MROH5, CPB1, SMIM5, DYNAP, SLC22A7, GPAT2, PNLDC1, NAT16, SOX18, RGPD5, FRMPD2, BPIFC,
TGM2, BDKRB1, GRAP, IFITM10, NLRP9, SELENBP1, GPD1, IRX5, TSPAN1, RBP4, CYP4B1, PTGFR, TCAF2, PTGDR2, GPR52, SLC6A2, ASB15, NR1H4, FGF21, LRRD1, MYO7B, FAM90A26, GJA3, COL19A1, HNF4A,
WEE2, P2RY6, CD48, LIPC, CFAP99, ALOX15, HEATR9, GOLGA6L2, ATP2B3, PAX2, MBD3L3, FOXI2, LRRC55, GJB5, WT1, PERM1, PCDHGB3, TM4SF20, RNF113B, IL6, SCRT1, C10orf67, TRIM15, PGAM4, CCDC17,
RSPH10B, VSTM1, HK3, SIRPD, SPATA31C2, TEX55, TIPE2, IL1B, IL19, OR52K1, PCARE, AGXT2, NUPR1, PCDHGA4, THBD, FAM209B, DNAAF6, SLC17A8, ANKRD55, DMRTB1, RIIAD1, ZNF835, SYT1, SYT5, TTC24,
LOC124909439, CIMIP4, RAMACL, SERPINB8, GNG5B, CLEC20A, NT5C1B, NTN3, NT5DC4, TBXA2R, MAB21L3, LRRC74A, ERVW-1, GBP2, KCNK3, RAG2, NACA2, MYH4, COL11A2, FFAR1, DUSP8, PTGDR, NUTM2A, EPO, OR2AP1,
PPEF2, POTEF, KCNJ15, GP2, ZNF541, GOLGA6A, RTL5, FAM177B, AKNAD1, SPATA3, CDH19, CDH10, TCP11X2, CCDC198, SERPINB12, SERPINB10, PTGIR, LORICRIN, PRODH, RPS25, PCDHGA1, TPTE2, ZC3H11A, SCNN1A, JAK1,
FKBP9, DOCK4, WDR25, RWDD2A, CD109, ITGAM, PITX2, CRB1, EOLA2, EID2, SKIC2, TRMT2B, TNNI1, DYDC1, FBXO15, THSD1, DCDC2C, ZNF280D, RALA, LYSET, SRP9, SDHB, ZNF426, MTTP, ACYP1,
TMEM204, IFI35, DDTL, EGFL6, HGF, CHCT1, ITGB5, PGAP4, PITPNM1, CALR, CLCN4, HDLBP, PGM5, ZNF697, COX17, RNF7, PAWR, SLC12A6, BRD9, BCL9, PRKN, NEU3, KDM5A, CUX2, CPN1,
ROR2, ABHD17A, DENND1A, DDX10

Decreased expression (107):
TENT5D NANOS3 NALCN LCN15 LRRIQ4 TMEM121 MMP20 DIO1 FAM9B VENTX SH2D6 LAMP5 ROM1 SLC16A13 CDH6 MGAT4D MLN PROZ REP15 NPIPB7 MPPED1 IDO2 USH1G LOX MYBPHL
HTR6 SLC5A9 AK2 RBM20 TRIM50 SNAPC3 DRD2 CDC20B SEZ6L RPS23 RASA4 VAV1 CD200R1 LDLRAD2 ARL9 PTPN22 LRRC43 ANO1 NNAT CARD14 SLC10A3 ECE2 C5orf34 POLH PCCB
GABRQ SEC14L4 CDC42EP5 LPAR6 SPDYE17 PES1 C12orf43 C5orf24 GTPBP3 COPS8 DPEP3 MED1 TTC28 RNF41 DDIT4L KLB MFSD6L ZNF18 TSPAN11 PDRG1 EPHA7 TMC7 VILL PRKCE EXOSC1
OBSCN OSBPL3 H2BC18 ZNF649 LAT DKK2 GPR179 CDKAL1 HEG1 ALDH7A1 BRF2 LRRTM1 GCSAM OR6A2 TTYH2 PGCKA1 KIF9 CEP63 RPL13 APOBEC3C ELMOD2 SZRD1 PSMD1 SAMD4B PIN4
COX16 KHSRP ZNRD2 TMX4 PTGR1 RTF2 STAT2
